Organism: Homo sapiens
Source: Harmonizome dataset Carcinogenome Chemical Perturbation Carcinogenicity Signatures
Set type: small molecule perturbation
Association: gene-small molecule perturbation associations by differential expression of gene following small molecule perturbation
Measurement: gene expression by L1000 assay

Increased expression (15):
COMP, ABHD4, AURKB, STAP2, ABHD6, STIMATE, KIT, MYLK, BLMH, TSPOAP1, BUB1B, TIMM22, FKBP8, CNPY3, MCUR1

Decreased expression (21):
HAT1, ITGAE, HMG20B, ARID4B, P2RX5, ALDOC, FABP5, TIPARP, PPM1D, TMEM59, TMA7, ATP5MC3, DNAJA3, BCAS2, TSPAN3, SELENOW, CDC25B, MTERF3, CNDP2, GALNT15, CIAPIN1

Gene set: CRCGN015_MCF10A.WT.HP_24H:H23
CH-223191 33.62 um perturbation at 24 h in MCF10A.WT.HP (Carcinogenome)
